Set: GSE146864,GSE146866 2 V 0 FATOSTATIN MOUSE
Species: Mus musculus
Database: Enrichr library RummaGEO DrugPerturbations 2025
Study: GSE146864, GSE146866
Set type: genes differentially expressed after treatment with a drug or compound
Resource: https://rummageo.com/

Up-regulated or higher (69):
Apoe, Arpc1b, Basp1, C1qa, C3ar1, Cald1, Calm1, Ccdc152, Ccn3, Cfl1, Cltc, Cnn2, Col1a1, Col1a2, Csf1r, Ctsa, Ctsb, Cybb, Gapdh, Gpnmb, Grn, Hnrnpu, Hsp90aa1, Hsp90ab1, Hspa8,
Igf1, Itm2b, Lpl, Ly6e, Lyl1, Marcks, Nek7, Nova1, Npm1, Pmepa1, Ppt1, Prdx5, Prex2, Psmd1, Rpl14, Rpl18a, Rpl21, Rpl23, Rpl27a, Rpl28, Rpl31, Rpl4, Rpl5, Rpl6, Rpl7,
Rps20, Rps23, Rps24, Rps25, Rps9, Rsad2, Rtn4, S100a11, Serinc3, Sparc, Syn3, Tmed10, Top1, Ubl5, Ucp2, Vim, Wdr89, Ywhaq, Zbtb20

Down-regulated or lower (75):
- Rorc (RAR-related orphan receptor gamma)
- Ppie (peptidylprolyl isomerase E (cyclophilin E))
- Trappc9 (trafficking protein particle complex 9)
- Plxna3 (plexin A3)
- Twf2 (twinfilin actin binding protein 2)
- Bcl2l2 (BCL2-like 2)
- Dis3l2 (DIS3 like 3'-5' exoribonuclease 2)
- Jakmip1 (janus kinase and microtubule interacting protein 1)
- Ccdc171 (coiled-coil domain containing 171)
- Bacc1 (BPTF associated chromatin complex component 1)
- Ect2 (epithelial cell transforming 2)
- Klc3 (kinesin light chain 3)
- Cdo1 (cysteine dioxygenase 1, cytosolic)
- Cdon (cell adhesion associated, oncogene regulated)
- Clba1 (clathrin binding box of aftiphilin containing 1)
- Ppan (peter pan homolog)
- Irx1 (Iroquois homeobox 1)
- Mcrs1 (microspherule protein 1)
- Rtn4ip1 (reticulon 4 interacting protein 1)
- Gbx2 (gastrulation brain homeobox 2)
- Lims2 (LIM and senescent cell antigen like domains 2)
- Lrrc1 (leucine rich repeat containing 1)
- Trim24 (tripartite motif-containing 24)
- N4bp2l1 (NEDD4 binding protein 2-like 1)
- Coq9 (coenzyme Q9)
- Insyn2a (inhibitory synaptic factor 2A)
- Tmem163 (transmembrane protein 163)
- Acot8 (acyl-CoA thioesterase 8)
- Ears2 (glutamyl-tRNA synthetase 2, mitochondrial)
- Rhbdf1 (rhomboid 5 homolog 1)
- Art3 (ADP-ribosyltransferase 3)
- Ddt (D-dopachrome tautomerase)
- Gatb (glutamyl-tRNA amidotransferase subunit B)
- Tmem8b (transmembrane protein 8B)
- Mrgbp (MRG/MORF4L binding protein)
- Traf3ip3 (TRAF3 interacting protein 3)
- Qtrt2 (queuine tRNA-ribosyltransferase accessory subunit 2)
- Harbi1 (harbinger transposase derived 1)
- Mkrn2 (makorin, ring finger protein, 2)
- Spats1 (spermatogenesis associated, serine-rich 1)
- Lpxn (leupaxin)
- Pdcd2 (programmed cell death 2)
- Tmem160 (transmembrane protein 160)
- Rgs4 (regulator of G-protein signaling 4)
- Cbln3 (cerebellin 3 precursor protein)
- Bloc1s2 (biogenesis of lysosomal organelles complex-1, subunit 2)
- Vat1l (vesicle amine transport protein 1 like)
- Vps51 (VPS51 GARP complex subunit)
- Fam171a1 (family with sequence similarity 171, member A1)
- Tsga10 (testis specific 10)
- Dgat2 (diacylglycerol O-acyltransferase 2)
- Cc2d1a (coiled-coil and C2 domain containing 1A)
- Trappc14 (trafficking protein particle complex 14)
- Dnajc28 (DnaJ heat shock protein family (Hsp40) member C28)
- Rhpn2 (rhophilin, Rho GTPase binding protein 2)
- Rfx4 (regulatory factor X, 4 (influences HLA class II expression))
- Gpr162 (G protein-coupled receptor 162)
- Ascc1 (activating signal cointegrator 1 complex subunit 1)
- Garem2 (GRB2 associated regulator of MAPK1 subtype 2)
- Trappc3 (trafficking protein particle complex 3)
- Arhgef25 (Rho guanine nucleotide exchange factor 25)
- ZNG1A
- Pold3 (polymerase (DNA-directed), delta 3, accessory subunit)
- Smoc1 (SPARC related modular calcium binding 1)
- Mak (male germ cell-associated kinase)
- Tacc2 (transforming, acidic coiled-coil containing protein 2)
- Apoc2 (apolipoprotein C2)
- Mier2 (MIER family member 2)
- Dnajb13 (DnaJ heat shock protein family (Hsp40) member B13)
- Clcf1 (cardiotrophin-like cytokine factor 1)
- Orai2 (ORAI calcium release-activated calcium modulator 2)
- Tubb4a (tubulin, beta 4A class IVA)
- Rsad1 (radical S-adenosyl methionine domain containing 1)
- Saysd1 (SAYSVFN motif domain containing 1)
- Larp6 (La ribonucleoprotein 6, translational regulator)
